Gemcitabine_Hs 766T
Homo sapiens, Harmonizome dataset Tahoe Therapeutics Tahoe 100M Perturbation Atlas

Gemcitabine perturbation in Hs 766T cell line (Tahoe Therapeutics)

Set type: drug perturbation
Association: gene-drug perturbation associations by differential expression of gene following drug perturbation
Measurement: gene expression by RNA-seq

Increased expression (100):
LMO7, RAI14, MTSS1, EXT1, MYOF, FTH1, HERC4, NFATC2, ADAMTS16, SMAD3, MBNL2, HIVEP2, PDE4D, NRIP1, FAM107B, CYP1B1, CD44, PDLIM5, BHLHE40, HSP90AA1, KCTD12, AOPEP, SQSTM1, ALDH1A3, RPL37A,
SIK3, SRRM2, MPRIP, SLK, FTL, HIPK2, HNRNPA2B1, EEF1A1, RPL37, ECE1, RPS12, ADAM10, RPS6, RPS8, PPP1R15A, MT2A, CUL4B, RPS3, KIAA1671, TXNRD1, SOS1, GOLGB1, TIPARP, SEPTIN9, RPL17-C18orf32,
ARIH1, KIF16B, FNDC3B, AKAP9, LPP, DOK5, RPL26, PALM2AKAP2, TBC1D8, HSPA8, EIF1, TPT1, TTC3, ATP9A, EFNA5, ST3GAL6, JMJD1C, ANKRD11, KLF5, NRCAM, ERRFI1, TMSB4X, SPTBN1, ENO1, RABGEF1,
CDCP1, SLC7A11, RPLP1, ATP1B1, PGM3, ANO6, IL1B, LHFPL2, EGFR, RPL31, GBE1, MT1E, AKAP13, TXNIP, SYNJ2, MEIS2, SFTPA2, AGO2, HSP90AB1, HSPH1, RPS27, UGT1A6, IGF2BP3, DNAJC3, SEMA3C

Decreased expression (100):
- CD55 (CD55 molecule (Cromer blood group))
- FLNB (filamin B)
- NDRG1 (N-myc downstream regulated 1)
- IL1RAPL1 (interleukin 1 receptor accessory protein like 1)
- TIMP3 (TIMP metallopeptidase inhibitor 3)
- GAPDH (glyceraldehyde-3-phosphate dehydrogenase)
- AHNAK (AHNAK nucleoprotein)
- GPRC5A (G protein-coupled receptor class C group 5 member A)
- ITGA6 (integrin subunit alpha 6)
- EMP1 (epithelial membrane protein 1)
- CLU (clusterin)
- TMSB10 (thymosin beta 10)
- KRT17 (keratin 17)
- PHLDB2 (pleckstrin homology like domain family B member 2)
- CAV1 (caveolin 1)
- ERC2 (ELKS/RAB6-interacting/CAST family member 2)
- PGK1 (phosphoglycerate kinase 1)
- PTMA (prothymosin alpha)
- BCL2L1 (BCL2 like 1)
- VCL (vinculin)
- FOXP1 (forkhead box P1)
- PALLD (palladin, cytoskeletal associated protein)
- ANXA2 (annexin A2)
- NEK7 (NIMA related kinase 7)
- NAMPT (nicotinamide phosphoribosyltransferase)
- LMNA (lamin A/C)
- ARL6IP1 (ARL6 interacting reticulophagy regulator 1)
- ANLN (anillin, actin binding protein)
- LAMA5 (laminin subunit alpha 5)
- RBM39 (RNA binding motif protein 39)
- SULF1 (sulfatase 1)
- ANKRD33B (ankyrin repeat domain 33B)
- RIGI (RNA sensor RIG-I)
- ACTN4 (actinin alpha 4)
- BLCAP (BLCAP apoptosis inducing factor)
- IFIT2 (interferon induced protein with tetratricopeptide repeats 2)
- TOP2A (DNA topoisomerase II alpha)
- ZC3HAV1 (zinc finger CCCH-type containing, antiviral 1)
- LRRFIP1 (LRR binding FLII interacting protein 1)
- PRELID2 (PRELI domain containing 2)
- ERO1A (endoplasmic reticulum oxidoreductase 1 alpha)
- UBC (ubiquitin C)
- NUCKS1 (nuclear casein kinase and cyclin dependent kinase substrate 1)
- RPS21 (ribosomal protein S21)
- OGA (O-GlcNAcase)
- DPYD (dihydropyrimidine dehydrogenase)
- S100A10 (S100 calcium binding protein A10)
- WASF2 (WASP family member 2)
- ITGBL1 (integrin subunit beta like 1)
- ZEB1 (zinc finger E-box binding homeobox 1)
- PDGFB (platelet derived growth factor subunit B)
- HSD17B2 (hydroxysteroid 17-beta dehydrogenase 2)
- DDX60L (DExD/H-box 60 like)
- RCOR1 (REST corepressor 1)
- KRT6A (keratin 6A)
- KRT14 (keratin 14)
- GNAS (GNAS complex locus)
- ANO1 (anoctamin 1)
- OXR1 (oxidation resistance 1)
- NPEPPS (aminopeptidase puromycin sensitive)
- MT1X (metallothionein 1X)
- ARFGEF2 (ARF guanine nucleotide exchange factor 2)
- HSPG2 (heparan sulfate proteoglycan 2)
- STC1 (stanniocalcin 1)
- LDLR (low density lipoprotein receptor)
- TPX2 (TPX2 microtubule nucleation factor)
- RIN2 (Ras and Rab interactor 2)
- FSCN1 (fascin actin-bundling protein 1)
- PTPN13 (protein tyrosine phosphatase non-receptor type 13)
- TNFRSF10D (TNF receptor superfamily member 10d)
- MARCHF6 (membrane associated ring-CH-type finger 6)
- ID1 (inhibitor of DNA binding 1)
- POLR2A (RNA polymerase II subunit A)
- PLEKHA1 (pleckstrin homology domain containing A1)
- S100A2 (S100 calcium binding protein A2)
- IGFBP4 (insulin like growth factor binding protein 4)
- ETS1 (ETS proto-oncogene 1, transcription factor)
- DLG1 (discs large MAGUK scaffold protein 1)
- PFN1 (profilin 1)
- FRMD4B (FERM domain containing 4B)
- ITGA2 (integrin subunit alpha 2)
- B4GALT5 (beta-1,4-galactosyltransferase 5)
- COL17A1 (collagen type XVII alpha 1 chain)
- MECOM (MDS1 and EVI1 complex locus)
- SYPL1 (synaptophysin like 1)
- PNISR (PNN interacting serine and arginine rich protein)
- RBPJ (recombination signal binding protein for immunoglobulin kappa J region)
- SAMD9 (sterile alpha motif domain containing 9)
- ZMYND8 (zinc finger MYND-type containing 8)
- DDX60 (DExD/H-box helicase 60)
- C4BPB (complement component 4 binding protein beta)
- YBX3 (Y-box binding protein 3)
- UBE2V1 (ubiquitin conjugating enzyme E2 V1)
- FN1 (fibronectin 1)
- NECTIN1 (nectin cell adhesion molecule 1)
- S100A4 (S100 calcium binding protein A4)
- SH3BGRL3 (SH3 domain binding glutamate rich protein like 3)
- ADAMTS6 (ADAM metallopeptidase with thrombospondin type 1 motif 6)
- MAML2 (mastermind like transcriptional coactivator 2)
- EPB41L1 (erythrocyte membrane protein band 4.1 like 1)
